Set: CRCGN015_MCF10A_48H:E12
Species: Homo sapiens
Database: Harmonizome dataset Carcinogenome Chemical Perturbation Carcinogenicity Signatures
Description: 4,4'-methylene-bis(2-methyl?aniline) 11.22 um perturbation at 48 h in MCF10A (Carcinogenome)
Set type: small molecule perturbation
Association: gene-small molecule perturbation associations by differential expression of gene following small molecule perturbation
Measurement: gene expression by L1000 assay

Increased expression (8):
GRWD1, PRKCQ, ABCB6, BDH1, FBXL12, TMEM50A, MUL1, BCCIP

Decreased expression (21):
S100A8 SUMO4 KRT14 PSMD10 TXNDC9 HSPA8 JPT1 VIM SAP30BP RPL39L KCTD2 MRPL58 PDCL3 RAB4A CASKIN2 NUP85 EVPL REV1 TMEM94 NAT9 MRPS7
